# TAF1L

Organism: Homo sapiens
Source: Enrichr library LINCS L1000 CRISPR KO Consensus Sigs
Set type: genes differentially expressed after knockdown, knockout, mutation or overexpression of the named gene
Resource: https://maayanlab.cloud/sigcom-lincs/#/Download

Up-regulated or higher (247):
AXL, KRT19, CSTA, ENO2, DDX3Y, GFAP, BAG1, PRAME, DNAJC6, ZW10, GDI2, SPR, TNC, SLC75A1, NXT2, SCGB1A1, BAALC, AQP1, NHP2, CXADR, CDH6, GRB7, KRT81, NPAS2, PEA15,
MEIS1, MT1X, PTDSS1, SLC43A3, KLK7, INSM1, CX3CR1, CD1E, RGS10, TBC1D8, SERPINA3, PSMD3, DOCK4, TRAP1, ADAM28, CX3CL1, MT1G, HOXB7, GALNT14, TCIM, SPON1, SCGB2A2, YBX1, RHOA, CEMIP,
IMPDH2, ZYX, FLNA, MMP10, COL4A6, ORC1, NEDD9, CELSR1, NPR3, CHGB, RPP40, IFI16, GRIA2, AQP3, MLPH, VCAM1, MT2A, SERPINB6, SIK1, GPM6A, PLP1, MXI1, COPS7A, FOXG1, FBL,
MAL, XPO7, GYPC, CLU, DLST, PDLIM1, ID4, KDM5D, MUC16, PARVA, L1CAM, TGFBR2, SCEL, KRT5, TEX10, SLC2A5, TACSTD2, TUBB, TNFRSF1A, KRT7, CD40, HOXB2, TFPI, AQP4, KRT13,
RPS4Y1, PFKP, ADGRG6, CYP4B1, CNR1, SLC15A2, DOK5, SRGN, FCGBP, AHCY, NNMT, FOLR1, IGFBP4, KLK5, PRG2, BHLHE41, SLC1A5, KLK8, PRKCA, PUF60, EEF1D, EIF1AY, CXCL6, TRMT2B, S100A14,
BTG3, KRT17, LIG1, COL4A5, CAMK2N1, TFAP2C, MT1HL1, HMG20B, MAP7, TUBA1A, IVNS1ABP, NVL, FJX1, TMEM100, ANOS1, SELENOP, PRTN3, ID3, NME1, LRRC37A3, LAPTM4B, ITGB8, PGAP3, KCNN4, CAPNS1,
SPOCK2, ITGA3, PAPSS2, CXCL5, LAMP5, CETN2, CRABP2, SYNM, RHOC, AHNAK2, UBE2J1, ODC1, PRMT1, PWP1, BLVRB, CPS1, GNAS, APEX1, LYPD1, LASP1, NETO2, PRSS21, KRT15, LPL, AP1S1,
TSC22D1, FABP7, ASCL1, PTX3, GYPA, SLPI, RCAN1, MAGEA6, GRIA1, CASP2, DYRK4, GPM6B, RNASE2, ESR1, DEFB1, RIPK4, MT1F, AGO2, PTPRK, GRHPR, GABRP, NPIPB3, WWC1, KHDRBS3, MAGEA3,
PCSK1, CNPY3, IGFBP2, BBOX1, AK2, PPP3CA, SCGB2A1, NEBL, C3, PTBP2, PODXL, SLC1A1, CLIC5, CALML5, DNAJC12, MT1H, ALDH3B2, RPL10, UCK2, CENPE, MMP7, SLC25A37, TRIM29, PLK1, PMP2,
PBX1, PDE4B, TPM2, CST6, OLIG2, LMO2, HEY1, SPRED2, CD59, EMX2, WT1, FKBP4, ZBED2, SOX9, SLC34A2, EPS8L1, YBX3, ARNT2, MED24, ALCAM, TBCB, CHD1L

Down-regulated or lower (246):
ADCY9, PCDH17, RXYLT1, COL14A1, AHCYL2, FNDC3A, TMEM135, FBXL5, UBB, PLAAT3, GOLM1, PFKFB2, SC5D, IQGAP2, HSDL2, XAF1, RBM47, CD52, KLHL9, RAP2B, PKP2, UAP1, OSBPL1A, PLSCR1, ENAH,
NCOA2, CCDC92, ANK3, CHN2, COL5A2, CBX3, FUCA1, HEPH, CHAC1, SLC35E3, TUBA4A, ALDH2, HLA-DPA1, COL15A1, ISG15, PFDN4, CAB39, POSTN, MET, EMP3, SPINK1, COMP, TMC5, RGS16, MPP1,
ELN, GLS, GNAQ, CTSK, OLFM4, SMPDL3A, PHLDA1, DLG1, GPX2, NMRK1, PARM1, ATP6V1G1, GSTM3, AGR2, CISH, TPD52, PRSS8, GLUL, AKR1C3, DHDDS, HIC2, SLC7A8, CYFIP2, GDPD3, SCD,
EFNB2, TIMP1, CD46, PTGER3, TYMP, TMED5, ABCA2, PRKAR2B, SERP1, PSD3, CCP110, IL7R, NUP50, ATP8A1, CLGN, PDZRN3, TBC1D31, PLOD2, LRP1, SLC31A2, AGA, ANK2, KLF2, ASPN, ABAT,
ADCY1, MGP, TMEM106B, GDE1, LGALS2, ZNF423, CTSH, PEX11A, LEF1, S100P, MINK1, RCBTB2, TSC22D2, CCL4, CAPN2, CAMP, HACD3, SLC16A1, COL3A1, IFI30, LYZ, IFITM1, LPAR6, AMD1, PRSS3,
IGFBP5, STC2, AUH, CD38, SMAD7, ALDH1A1, CFB, THBS4, KLHL3, TMT1A, PLN, ABHD3, PLAAT4, NUPR1, PPARG, PPIC, GPC3, UGP2, IARS2, ZNF91, GGH, SKP2, SMYD2, SNX10, SLC19A2,
CDKN1A, TSPAN8, PHACTR2, SERPINF1, RASGRP1, IRS1, IL32, PLBD1, PEG3, PHYH, DCPH1, UGDH, JUND, RNF6, CCL8, TGOLN2, ELOVL5, GZMA, LYPLA1, FGL2, KCNJ2, AZGP1, DUSP5, CYCS, TAGLN,
CXCL9, MFAP5, TMBIM1, LGALS3BP, SEMA3C, OAS1, F13A1, SLC46A3, LSM5, ENPP4, ANXA4, RAB8A, CASP3, PLIN1, PLS1, COL1A2, DACT1, LGR5, ARMC1, COL11A1, TMEM70, RNF19B, CILP, DMXL2, STK39,
BCL2L2, CPM, ITGAM, CAAP1, G0S2, SFRP4, DEPTOR, ZBTB18, SUCLA2, RARRES2, SERINC5, ODR4, SOCS1, PDPK1, PTGIS, ENC1, SERINC1, FBLN1, DNAJB6, POLR1D, CEACAM6, RBFOX1, RAD21, HERPUD1, TSPYL5,
CLEC7A, BTG2, S100A4, MKNK2, CRISPLD2, CDK8, RNF13, RGL1, ITM2A, TBC1D9, DDR2, STEAP1, BAG2, HLA-DQA1, CDO1, CD320, EPHX1, AVL9, PTPRD, CHST12, CHSY1
